Organism: Homo sapiens
Source: Enrichr library Sciplex Drug Perturbation Signatures 2025
Set type: genes differentially expressed after treatment with a drug or compound
Resource: https://jaspar.elixir.no/

Up-regulated or higher (499):
TIMM23, POTEF, CEACAM6, IGFBP3, MPHOSPH9, DNA2, LRIF1, AREG, SSR2, DPY19L1, LMNB1, NAP1L4, RPL8, CEP192, ITGB1, ISG20L2, SLC6A4, NR2F6, UGGT1, MAP7, DSPP, FADS2, RBM47, TOPORS, PTPRM,
PFN1, TUT4, FTL, GCNT2, POLA1, H2AZ2, MTPN, LARGE1, DCTN4, RNF103-CHMP3, FANCI, EZR, SETX, FANCM, DLGAP3, WBP11, RAB10, MIDN, UXT, MTDH, RNGTT, AKAP9, FAM193A, NSMAF, RFWD3,
ASCC2, SOX9, TMEM160, OAZ1, NUDT9, PRR11, NRCAM, G3BP1, RPL3, NUCKS1, NFIA, GFM2, RPS17, MCM8, PPP1R7, SQSTM1, IGSF11, MICU3, TXN2, PHACTR2, CACNA2D1, UBL4A, MRTFB, PLEKHB2, GRB2,
DAB2IP, PACSIN2, KNTC1, PARK7, ABCB8, SCD, EIF5AL1, KIF23, HNRNPUL1, NIPBL, MCM4, COL5A2, ATAD2, LMAN2, GCLM, EMSY, BLM, UNC93B1, KRT8, ROCK2, NPAT, TMEM245, CSE1L, RPS16, RPL5,
SNRPB, CFDP1, ITM2B, PPP1R12A, ATP2B1, ARL14EP, TUBB, TMTC3, KIF20B, SYNE2, DNMT1, ABCF2, BASP1, TACC3, CAMK2D, COX7A2L, CLSTN1, NIN, NCAPG2, ZNF292, ACTR2, EIF3H, CDK6, RPL23, PLBD2,
RTN3, MED14, GPX2, ATP6V0A2, GAPDH, ANXA1, NEDD4L, ETF1, MLEC, IGF1R, PSMA4, CUL3, HOOK3, GSR, GINS1, LCLAT1, HNF1A, ALCAM, GMPS, RUSC2, THADA, SON, EPRS1, ITPA, RTN4RL2,
LAMP2, SCARA5, ANAPC11, PPP2R2A, CEP112, ARHGAP11B, MIS18BP1, HUWE1, ADGRV1, IWS1, CENPB, KIF18B, TBC1D14, EXOC4, JADE1, CENPI, TKT, LARP1, RPS4X, PAICS, ACTN4, DTNB, BMPR1A, TTC19, GNPTAB,
AGR2, VIRMA, PSD3, MUC5AC, KAT6B, NOLC1, MPPE1, ZNF43, GOT2, TANGO6, XPO6, NDUFS4, RPL12, TM7SF3, SET, ZC3H13, HSPA1A, LRP6, ZNF302, WDHD1, MYBL2, NUP62, ZFYVE9, HSPA5, ITGB5,
GMCL1, MRPS27, DIAPH1, CLN6, CYREN, RPS24, RERE, SPTBN1, RBFOX2, KRT18, ACACA, PPP1CA, UBTF, AGFG1, PDE3A, CCDC47, S100A10, MBNL1, SNX29, LDHA, CIAO2A, RPTOR, MSI2, PCYOX1, ALG12,
MACROH2A1, MARCHF6, PPM1G, NQO1, PRKCI, CALD1, KTN1, RPS3, KRT81, BAZ1B, VEZF1, SLC44A1, CXXC1, SLC7A5, KDELR1, CEP350, ATP5MC3, NTMT1, TM4SF18, RTN4, COX5B, IQGAP1, AVPI1, ANKRD52, S100A4,
AAK1, AKR1B10, PA2G4, GALNT1, KDM5A, MGME1, MEGF9, XRRA1, PDCD10, SEPTIN9, SLC19A1, YWHAB, NEO1, HSPH1, ZC3H12C, RNF19A, MYO9A, ATAD2B, SMC4, CCDC138, TEX10, GSTP1, ERC2, FASTKD4, NCOA3,
ATG7, LMNA, PPP2R1A, ZNF480, RPL37, VPS35, SMYD3, ENO1, EDF1, MMS22L, SBNO1, ITGB1BP1, ASTN2, EGLN1, RNF43, DNM2, DCAF7, SMCHD1, SPOPL, TIMD4, ABHD3, USP24, DHX15, KLHDC10, SERINC1,
RBL1, BECN1, TPI1, RRP36, MICAL3, JAK1, PRC1, CPNE4, RPL30, HECTD1, IQCB1, BRI3BP, YME1L1, CDC50A, PRRC2C, ALDH3A1, AUTS2, SMC1A, HSP90B1, CKAP4, CENPF, PITRM1, UBA2, MKI67, LPP,
AHNAK2, MTHFD1, TM4SF1, TTC13, KRT19, KLHL5, ACOD1, SMYD4, PHGDH, PON2, XPO1, WASF2, FAM120A, SPPL2A, GTF2A2, DDI2, SCGB1D1, UBB, ADAM17, NUP153, USP8, USP37, OSBPL3, TOP2A, SH3D19,
SPNS1, RNPS1, RPL13A, NAMPT, KMT2A, CBX1, CD63, MSH3, SHTN1, TCERG1, DST, CCDC14, SOS1, KPNA2, VWA8, ECE1, FBXO17, HPRT1, MUSK, LAPTM4B, BTN3A3, MFSD11, POLR2L, APRT, HELLS,
TSEN2, MOSMO, AKR1C1, GALNT15, RPSA, SCRN1, VPS72, CSNK2A2, KLF13, PUS7, FTH1, JUP, GTPBP4, MAP4K5, POLK, RBBP6, ASRGL1, AKR1C2, APAF1, AKR1C3, NPRL3, STT3B, MACF1, NAT8, SAPCD2,
RO60, SREBF1, PSME3IP1, PKM, NOC2L, ASPM, PRSS23, BSG, RPL27, NOP58, CEP128, NUCB1, TUBA1B, LACTB2, FKBP4, GAPVD1, BRCA1, ADGRG6, YWHAE, RPS5, RALY, PUM1, LPAR1, RPLP1, RNF181,
DNAJC5, SCARB1, DCXR, CENPK, DNAJC22, UBE2K, TRIR, ATAD5, NBEAL1, TOMM20, COPS3, NCAPD2, UBR5, CTSL, CTSD, SMG6, IRS2, CPLX2, EIF5B, PRPF40A, S100A6, GOLGB1, ID1, GLB1, VCP,
RAD51B, STK39, RPL37A, JPT1, ZNF609, H4C3, TMSB4X, DSTN, ATP1B1, PDLIM5, PHB1, ETFA, JMJD1C, TLK2, UBE2R2, TMEM127, GDE1, SERBP1, PTMS, ZC3H4, TMPO, CBX5, PRELID1, ADAR, ZFAND5,
ALDH1A1, ZMYND8, ARL15, CCDC6, PAIP1, NDUFA1, COL18A1, RPL15, ADIPOR2, CYBA, YY1, ARRB1, IPO5, MYO10, TPM2, CDH2, COQ10B, PBRM1, NONO, PUDP, IQCK, FAM107B, MAPKBP1, SLCO3A1

Down-regulated or lower (500):
AATF, ABCC1, ABCC3, ABCC4, ABR, ACAP2, ACBD6, ACSL3, ACTR3B, ACYP2, AGAP1, AHCYL1, AHNAK, AKAP12, AKT3, ANK3, ANKFY1, ANKRD11, ANKRD17, ANKRD28, ANKS1A, ANO6, AOPEP, AP2A2, APP,
ARHGAP12, ARHGAP26, ARHGAP5, ARHGEF28, ARHGEF3, ARID2, ARID4B, ARMH3, ASH1L, ASPH, ATE1, ATP6V0E1, ATP9A, ATRN, ATXN1, ATXN10, BAIAP2L1, BCL2L13, BDNF, BIRC6, BLTP2, BMPR1B, BTAF1, CACNA1D, CAMSAP2,
CAPN2, CAPN7, CAPZA2, CATSPERB, CBFA2T2, CCDC12, CCNY, CDC27, CDC42BPA, CDR2, CENPE, CEP95, CERS6, CHST11, CHST12, CLIP2, CLIP4, CLU, CNKSR3, CNNM2, CNOT4, CNTN1, CNTNAP3B, COA1, COBLL1,
COL4A3, CP, CPEB3, CPEB4, CPPED1, CPSF1, CREB3L2, CRLF3, CSGALNACT1, CSPP1, CSTPP1, CTBP2, CTDSPL, CUEDC1, CUL1, CUX1, CYB5B, DARS1, DCBLD2, DDX10, DDX56, DENND1A, DENND4A, DHTKD1, DHX57,
DICER1, DIS3L2, DLG1, DNMT3A, DOCK5, DRC8, DSCAM, DYRK1A, EARS2, EFNA5, EFR3A, EHBP1, EIF2AK1, EIF2S3, EIF3A, EIF4G3, ELL2, ELP3, EML4, ENSA, EPB41L1, EPC1, EPC2, EPS8, ERC1,
ERRFI1, EVA1C, EVI5, EXOC6, EXOC6B, EXOSC1, EXT1, FAF2, FAM13A, FAM13B, FAM222B, FBN2, FBXL20, FBXL5, FBXO21, FBXW11, FBXW8, FCGBP, FGD6, FHIT, FILIP1, FLNB, FMNL2, FN1, FNBP1,
FNDC3B, FOSL1, FOXK1, FOXP1, FUT8, FYCO1, G3BP2, GATAD2B, GCLC, GFPT1, GIPC1, GLI2, GLIS3, GMDS, GNAQ, GOLGA8B, GPATCH2, GPATCH8, GPBP1, GPCPD1, GPHN, GPR39, GPRC5A, GRAMD1B, GRB10,
HACD2, HADHB, HDAC2, HEATR1, HEATR5A, HECW1, HIBADH, HIF1A, HIP1, HMBOX1, HNRNPF, HNRNPK, HNRNPL, IBTK, IFT74, IGBP1, IGFBP4, IMMP2L, INO80, IRF3, ITCH, ITGA3, ITPK1, JARID2, KANSL1,
KCTD20, KDM3B, KDM4C, KDM5B, KHDC4, KIAA1671, KIF1B, KIF5B, KIRREL3, KLC1, KLF12, KLF16, KMT2C, KYNU, L2HGDH, LAMA5, LAMC1, LANCL1, LASP1, LGR4, LHFPL2, LIMCH1, LONP2, LPGAT1, LRIG1,
LRMDA, LRP1B, LRRFIP2, LSM14A, LUC7L3, MACROD2, MAGED1, MALT1, MAML2, MAML3, MANBA, MAP2K4, MAP3K14, MAP3K2, MAPK1, MBD5, MDM2, MED13L, MESD, MGLL, MIA3, MIMS1, MINK1, MLPH, MLXIP,
MON2, MPP3, MRPL13, MTCL2, MUC5B, MYADM, MYCBP2, MYO1D, MYO1E, MYO6, N4BP2L2, NBDY, NBEA, NCEH1, NCOA1, NEB, NEDD4, NF1, NFAT5, NFATC2IP, NFATC3, NFE2L2, NKTR, NLK, NOVA1,
NPAS2, NPEPPS, NR1D2, NR5A2, NR6A1, NRAS, NRG1, NSRP1, NT5C2, NT5C3A, NTRK3, NUDCD3, NUFIP2, NUMB, OGA, OPHN1, OSMR, P3H4, P4HA3, PAPPA, PAPSS2, PARD3, PATJ, PCCA, PCDH9,
PCED1B, PCMTD1, PCNX4, PDE10A, PDE4D, PDE7A, PDE7B, PDE8A, PDK4, PDZD8, PFKP, PHF21A, PHKB, PHLPP2, PICALM, PIR, PLA2G4A, PLCB1, PLCB4, PLEKHA5, PLIN3, PLS1, PLXNA2, PM20D1, PMS2,
PNPT1, PON3, PPFIA1, PPP1R9A, PPP3CA, PPP3CB, PPP4R1, PRAG1, PRKAG2, PRKCA, PRKCSH, PRKD2, PRKN, PROC, PSMA5, PSME4, PTGR1, PTGS2, PTK2, PTPN12, PTPN4, PTPRJ, PTPRS, QKI, QPCTL,
RAB6A, RACK1, RALGAPA1, RANBP10, RAP1B, RAP1GAP2, RAPH1, RARRES1, RASAL2, RBFOX3, RBM39, RBM6, REV3L, RFX7, RHEB, RHOBTB1, RHPN2, RIN2, RIOK3, RLF, RMND5A, RNF111, RNF145, RNF149, ROBO1,
RORA, RPL28, RPL32, RPS19, RPS6KA3, RRAS2, RSRC1, SERINC5, SESTD1, SETBP1, SETD5, SFXN5, SH2D4A, SHANK2, SHLD2, SIPA1L3, SKA2, SKIL, SLC12A2, SLC20A2, SLC23A1, SLC35F3, SLC35G2, SLC38A1, SLC3A2,
SLTM, SMAD3, SNX6, SP3, SPAG1, SPAG9, SPATS2, SPIDR, SPPL3, SREBF2, SREK1, SRPK2, SRSF4, SS18, SSH2, ST3GAL1, ST3GAL3, ST6GAL2, STAT3, STK24, STK32B, STRN3, SUCLG2, SUMF1, SUPT6H,
SYNJ2, SYT1, TACC2, TANC2, TANK, TAOK3, TBC1D8, TBK1, TBL1X, TCF12, TCF25, TCOF1, TECPR2, TENT2, TENT4A, TENT4B, TESC, TFB2M, TFG, TGFBR3, TGM2, THSD4, TM9SF4, TMCC1, TMEM117,
TMEM230, TNFRSF10A, TNFRSF10B, TNFRSF21, TNRC18, TNRC6B, TOP1, TPM4, TRAF3, TRIO, TSPAN14, TTC28, TTC3, TUBD1, TXNRD1, UBE2E2, UBE3A, UNC13B, UNC5D, URB1, URI1, USP15, USP36, USP47, USP53,
UTRN, VCL, VMP1, VPS54, WDR73, WIPF1, WIPF2, WNK1, WWC1, WWTR1, XXYLT1, YAP1, ZBTB20, ZBTB38, ZBTB4, ZDHHC17, ZFAND6, ZFR, ZMYM2, ZNF280D, ZNF346, ZNF644, ZNF652, ZNRF3, ZSWIM6

Set: A549 FILGOTINIB 1ΜM 24H
